Organism: Homo sapiens
Source: Enrichr library LINCS L1000 Chem Pert
Set type: genes differentially expressed after treatment with a drug or compound
Resource: https://clue.io/

Up-regulated or higher (38):
- ALDH9A1 (aldehyde dehydrogenase 9 family member A1)
- ALDOA (aldolase, fructose-bisphosphate A)
- ANGEL2 (angel homolog 2)
- APBA1 (amyloid beta precursor protein binding family A member 1)
- ATP5MJ (ATP synthase membrane subunit j)
- ATP6V0C (ATPase H+ transporting V0 subunit c)
- ATP8B2 (ATPase phospholipid transporting 8B2)
- CACNA1I (calcium voltage-gated channel subunit alpha1 I)
- CLEC1B (C-type lectin domain family 1 member B)
- CYLD (CYLD lysine 63 deubiquitinase)
- CYP2R1 (cytochrome P450 family 2 subfamily R member 1)
- EPS8 (EGFR pathway substrate 8, signaling adaptor)
- ERAP1 (endoplasmic reticulum aminopeptidase 1)
- GCAT (glycine C-acetyltransferase)
- HNRNPA3 (heterogeneous nuclear ribonucleoprotein A3)
- ITGB3 (integrin subunit beta 3)
- JUN (Jun proto-oncogene, AP-1 transcription factor subunit)
- KLK8 (kallikrein related peptidase 8)
- LOX (lysyl oxidase)
- LOXL1 (lysyl oxidase like 1)
- NPBWR2 (neuropeptides B and W receptor 2)
- NPR2 (natriuretic peptide receptor 2)
- NR2F6 (nuclear receptor subfamily 2 group F member 6)
- NRCAM (neuronal cell adhesion molecule)
- NTRK2 (neurotrophic receptor tyrosine kinase 2)
- PADI3 (peptidyl arginine deiminase 3)
- PHGDH (phosphoglycerate dehydrogenase)
- PMP22 (peripheral myelin protein 22)
- PMPCA (peptidase, mitochondrial processing subunit alpha)
- PNLIPRP2 (pancreatic lipase related protein 2 (gene/pseudogene))
- PSMD9 (proteasome 26S subunit, non-ATPase 9)
- RFC2 (replication factor C subunit 2)
- RRAGA (Ras related GTP binding A)
- SLC1A4 (solute carrier family 1 member 4)
- SLC5A6 (solute carrier family 5 member 6)
- ST3GAL6 (ST3 beta-galactoside alpha-2,3-sialyltransferase 6)
- TBC1D31 (TBC1 domain family member 31)
- USP14 (ubiquitin specific peptidase 14)

Down-regulated or lower (22):
- ADRB3 (adrenoceptor beta 3)
- AKR1C1 (aldo-keto reductase family 1 member C1)
- APMAP (adipocyte plasma membrane associated protein)
- ARHGAP25 (Rho GTPase activating protein 25)
- ATP5PO (ATP synthase peripheral stalk subunit OSCP)
- ATP6V0E1 (ATPase H+ transporting V0 subunit e1)
- BBS4 (Bardet-Biedl syndrome 4)
- CACNB1 (calcium voltage-gated channel auxiliary subunit beta 1)
- CDC14B (cell division cycle 14B)
- DPY19L2P2 (DPY19L2 pseudogene 2)
- EFCAB11 (EF-hand calcium binding domain 11)
- EIF2B3 (eukaryotic translation initiation factor 2B subunit gamma)
- EPAS1 (endothelial PAS domain protein 1)
- GPI (glucose-6-phosphate isomerase)
- HLA-F-AS1 (HLA-F antisense RNA 1)
- IFNA2 (interferon alpha 2)
- IGFBP1 (insulin like growth factor binding protein 1)
- IGFBP2 (insulin like growth factor binding protein 2)
- PDIA6 (protein disulfide isomerase family A member 6)
- PMS2P3 (PMS1 homolog 2, mismatch repair system component pseudogene 3)
- PTPN12 (protein tyrosine phosphatase non-receptor type 12)
- TGFBR2 (transforming growth factor beta receptor 2)

Gene set: CPC009 HEPG2 6H-BRD-K99146421-10.0
